Organism: Homo sapiens
Source: Enrichr library LINCS L1000 Chem Pert
Set type: genes differentially expressed after treatment with a drug or compound
Resource: https://clue.io/

Up-regulated or higher (110):
ADAM20, ADAP2, ADH5, ADSS2, AGRN, AIMP2, AK2, AKR1C1, ALDH6A1, ALDH9A1, ALDOA, AOX1, ASB4, ATF4, ATP2A3, ATP6V1F, ATXN7L1, B4GALT4, BAZ2A, BCL6, BEND5, BEX4, BTBD3, BTNL2, C11orf71,
CBLB, CCDC81, CCDC91, CCHCR1, CCL18, CCNC, CD164, CD55, CDC42, CEP104, CEP68, CHL1, CHN2, CHRNA3, CLCNKB, CLEC1B, CLOCK, CLU, CNOT3, CNOT8, COIL, COPS3, CREB3L1, DICER1, DLK2,
DPF2, DPM2, DTX2P1-UPK3BP1-PMS2P11, ENSA, ETF1, GAPDH, GP2, HEBP1, HLF, HLTF, HMBS, HSPG2, HUS1, IFI44L, IFNA2, IFT81, IL1R1, ITGA2B, ITGB4, KARS1, KAZALD1, KCNH6, KNL1, KRIT1, LAMB4,
LHCGR, LPGAT1, MARF1, MIA2, MLN, MOG, NR2E3, NRG1, NTRK3, OPLAH, OPRM1, P2RY13, PGRMC1, PHAF1, PLCB3, PPAN, PPP2R5D, PRCP, PVR, RAB11B, RREB1, RRN3, SLC26A1, SMC4, SNTB2,
SYNRG, TATDN2, TBC1D1, TGM3, TM9SF1, TMEM267, TMT1A, YME1L1, YRDC, ZNF329

Down-regulated or lower (57):
AAK1, ADAM23, ADAMTS8, ANGPTL2, ARHGAP32, ARL6IP4, ASGR2, AURKB, BMAL1, BMP4, CAB39, CCNH, CD46, CHD3, CHRNG, CKB, COL4A3, CROCC, CRYZ, CX3CR1, CYLD, DHRS3, DKC1, DNTTIP2, DTNB,
ECH1, EDNRA, EIF4B, EIF5B, ELK4, EYA2, FFAR2, FSCN1, GPD2, HDGFL3, HLA-DMB, HS3ST1, ITGB2, JPT2, LMO4, MBD3, NUP93, NUSAP1, OSGIN1, PAFAH1B3, PPM1H, PPP1R16B, PSMA7, PSMB10, RBPJ,
SESN1, TBC1D15, THAP12, TRIB3, UBE3C, UBR5, WASHC4

Gene list: CPC008 MCF7 6H-mls-0437446.0001-10.0
